# ARX KO MOUSE GSE12609 CREEDSID GENE 27 UP

Organism: Mus musculus (genes given as human orthologs)
Source: ChEA3 benchmark signatures
Content: genes that go up after a single transcription factor is knocked out, knocked down or overexpressed (GEO study)

Genes (216):
ABAT, ACTB, ARF1, ARX, ATP5F1B, ATP5F1E, ATP5MC3, ATP5PF, ATP6V0C, ATP6V0E2, ATP6V1F, BEX1, BEX2, BEX3, BHLHE22, BLCAP, CADPS2, CALB1, CALM2, CELF4, CHCHD2, CHMP4B, COPZ1, COX4I1, COX5A,
COX5B, COX6B1, COXFA4, CPE, CSRP2, CTBP2, DBI, DCC, DLX1, DLX2, DNER, DUSP26, DYNLL2, DYNLRB1, EBF3, EEF1A1, EIF3F, EIF4A2, ENC1, ERH, ETV1, FABP7, FAM32A, FEM1B, FGF13,
FHL1, FTH1, FXYD6, FZD1, GABARAPL2, GAP43, GBX2, GLOD4, GNG10, GNG3, GPM6A, GPR85, GPRASP1, GPRASP2, GPRASP3, GSDME, GSTM5, GSTP1, GUCY1B1, H2BC27P, H3-3A, HACD3, HAP1, HINT1, HSBP1,
HSPA8, KHDRBS2, KLHL23, LAPTM4A, LHX6, LMNB1, LMO1, LMO3, LMO4, LSM4, LXN, LY6H, MAGED1, MAGEL2, MAP1LC3B, MAP2, MBIP, MEST, MLLT11, MMD, MYL6, NACA, NAP1L5, NDFIP1, NDN,
NDUFA3, NDUFA8, NDUFB11, NDUFB6, NDUFC2, NDUFV3, NEGR1, NNAT, NRP1, NSFL1C, NTS, PBX3, PCDH17, PCDH19, PCYT1B, PDCD5, PFDN6, PGRMC1, PHLDA1, PHYHIPL, PKIA, PLCXD3, PPP2R1A, PRDX2, PRKAR1A,
PRKAR2B, PRMT1, PRMT2, PRNP, PSMA2, PSMB4, PSMB6, PSMB7, PSMD8, PXYLP1, RAB8B, RAPGEF2, RASGEF1B, RBP1, REEP1, RPL10, RPL13A, RPL15, RPL18A, RPL27A, RPL32, RPL4, RPL6, RPL7A, RPL9,
RPRM, RPS2, RPS23, RPS25, RPS27A, RPS29, RPS5, RPS7, RPS9, RSRP1, RTN1, SARAF, SCAMP1, SCARB2, SCG5, SCRN1, SDHB, SELENOK, SERINC1, SLC25A3, SLC25A4, SMARCD3, SMARCE1, SNAP25, SNAP47,
SNRPN, SNX17, SOX2, SOX6, SRP14, SRSF5, SST, STMN2, STMN3, STMN4, STX7, SUB1, SUMO2, TAF9, TBCA, TBCB, TCEAL9, TCF4, TLE1, TLE4, TMA7, TMEM130, TMEM223, TMX4, TOX3,
TPT1, TRIB2, TSC22D1, TSPAN13, TSPAN6, TSPYL4, TUBA1A, TUBA1B, TUBB2A, U2AF1, UBE2S, VPS28, VTI1B, ZCCHC12, ZDBF2, ZIC1
